Organism: Homo sapiens
Source: ChEA3 benchmark signatures
Content: genes that go up after a single transcription factor is knocked out, knocked down or overexpressed (GEO study)

Genes (363):
ABCA2, ACADVL, ACKR3, ADAM9, ADM, AGRN, AHNAK, AKAP12, ALDH18A1, AMOTL2, ANKIB1, ANKRD1, ANLN, AP2B1, APOL1, APOL2, ARF4, ARFGAP3, ARL2BP, ARL6IP1, ARRDC3, ASAP1, ASPH, ASPM, ATL3,
ATP13A3, ATP1A1, ATP1B1, ATP2A2, AXL, AZIN1, BPNT2, BUB3, C1QL1, CA12, CADM1, CALM1, CALM2, CALR, CALU, CANX, CAV1, CAVIN1, CBX5, CCN1, CCND1, CCNI, CD109, CD46, CD99,
CDC50A, CDH2, CELSR1, CENPF, CHPF, CHPF2, CHST3, CKAP4, CKAP5, CLIC4, CLTC, CMIP, COG5, COL4A2, COL7A1, COL8A1, COLGALT1, COPA, COPB1, COPB2, COPG1, CORO1C, CP, CPE, CPNE3,
CRIM1, CRTAP, CSDE1, CSE1L, CYB5R3, DDIT4, DDOST, DDX17, DEPDC1, DNAJC10, DST, DYNC1H1, DYNC1LI2, ECE1, EDEM1, EEF1A1, EEF1D, EEF2, EGFR, EGLN3, EIF4A2, EIF6, EMC1, ENO2, ENPEP,
EPAS1, EPRS1, ERGIC1, ERRFI1, ESYT2, ETS1, FAM107B, FAM114A1, FAM120A, FKBP10, FLNA, FLNB, FLNC, FNDC3B, FSTL1, FSTL3, FZD8, G3BP1, GALNT2, GANAB, GDI1, GLG1, GLIPR1, GNAI2, GNAS,
GNB1, GOLGA3, GOLGA4, GOLGB1, GOLM2, GOLT1B, GPR107, GPR176, HAUS6, HDLBP, HEG1, HILPDA, HLA-B, HMMR, HMOX1, HNRNPA3, HNRNPU, HOOK2, HP1BP3, HSP90AB1, HSP90B1, HSPA1B, HSPG2, HTRA1, HUWE1,
HYOU1, IGF2R, IGFBP3, IGFN1, IMPDH1, IQGAP1, IRAK1, IRS2, ITGAV, ITGB1, ITGB5, ITGB8, ITPR1, KDELR2, KDELR3, KIF5B, LARP1, LENG8, LMAN1, LMNB2, LOX, LPCAT1, LPGAT1, LPP, MAGED2,
MAMDC2, MAN2A1, MAP1B, MARCHF6, MARCKS, MCFD2, MDFIC, MEGF6, MGAT5, MKI67, MLEC, MRC2, MSN, MSRB3, MT-ATP8, MT-CO1, MT-ND4, MT-ND4L, MT-ND5, MT-ND6, MTDH, MTHFD2, MTRNR2L12, MXRA7, MYH9,
MYL6, MYL9, MYO1E, MYOF, NAP1L1, NCEH1, NCKAP1, NDST1, NEK6, NR2F2, NSD2, NT5E, NUCKS1, NUCLEOLIN, OAT, OGA, OGFRL1, OGT, OSMR, P3H1, P3H3, P4HA1, P4HA2, P4HB, PABPC1,
PAG1, PAPSS2, PDE10A, PDXDC1, PDXK, PFKL, PFKP, PIEZO1, PLBD2, PLEC, PLEKHA1, PLEKHA2, PLIN2, PLOD1, PLOD2, PLOD3, PLXNA3, PLXNB2, POFUT1, POFUT2, POLR2A, PRC1, PRKAG2, PRKCA, PRKDC,
PRRC1, PSAT1, PTHLH, PTPRF, PYCR1, QSOX1, RAD21, RCN1, RECQL, RNASET2, RNF213, RPL7A, RPLP0, RPTOR, RRBP1, RRM2, RRM2B, RUNX1, SAR1A, SCARB1, SCARB2, SEC23A, SEMA3C, SEMA4B, SEPTIN11,
SEPTIN6, SEPTIN9, SERP1, SERPINE1, SETD7, SGCB, SH3BP2, SLC17A9, SLC2A1, SLC5A3, SLC6A6, SLC7A1, SLC7A11, SLC7A2, SLC7A5, SMAD3, SMC4, SON, SPCS3, SPTAN1, SPTBN1, SRRM2, SRSF11, SRSF6, SSR1,
SSR3, STC1, STC2, STT3A, STT3B, STX16, SUN2, SURF4, SYNGR2, SYNPO, SYT13, TCAF1, TFRC, TGFA, TGFB1, TGFBI, TGM2, TGOLN2, TM9SF3, TMED2, TMED7, TMED9, TMEM123, TMEM165, TMEM214,
TMEM245, TMEM263, TNFSF10, TOP2A, TOX4, TPM1, TPM4, TPX2, TRAM1, TRIO, TSPAN2, TTC3, TTYH3, TUBA1B, TUBA4A, TUBB2A, TUBB6, TXNDC5, UACA, UAP1, UBA6, UBE2C, UBR4, UBXN4, UFM1,
UGCG, UGGT1, UHMK1, USO1, VEGFA, VIM, VKORC1L1, VMA21, XPO1, XPOT, YWHAG, ZMAT3, ZNF395

Experiment: HIF1A OE 786O HUMAN GSE67237 RNASEQ UP
